# ME3

Organism: Homo sapiens
Source: Harmonizome dataset LINCS L1000 CMAP CRISPR Knockout Consensus Signatures
Set type: gene perturbation
Association: gene-gene associations by differential expression of gene A following perturbation of gene B
Measurement: gene expression by L1000 assay

malic enzyme 3, NADP(+)-dependent, mitochondrial. Malic enzyme catalyzes the oxidative decarboxylation of malate to pyruvate using either NAD+ or NADP+ as a cofactor. Mammalian tissues contain 3 distinct isoforms of malic enzyme: a cytosolic NADP(+)-dependent isoform, a mitochondrial NADP(+)-dependent isoform, and a mitochondrial NAD(+)-dependent isoform. This gene encodes a mitochondrial NADP(+)-dependent isoform. Multiple alternatively spliced transcript variants have been found for this gene, but the biological validity of some variants has not been determined. [provided by RefSeq, Jul 2008] (NCBI Entrez Gene Database, 10873)

Increased expression (250):
RPS4Y1, CXCL14, TXNDC9, FBP1, NUSAP1, TMT1A, S100A8, EFHD1, OLFM1, CDCA4, NR2F1, SCGB2A2, TBX2, UCP2, GATM, CCP110, GALNT3, TACSTD2, DNAJC12, MAP7, KRT7, STEAP3, CTNNAL1, ENPP1, CHGB,
PCNA, GOLGA8A, PRC1, ALCAM, SELENOP, KCNJ2, PIGB, SCGB1D2, UGT2B28, SLC5A6, CENPE, SDC1, CHST1, ABCB1, CTSC, MYBL1, DENND1B, VPS13A, SUMO3, ICMT, GCA, ADI1, HGF, DST, INSM1,
CD302, LMO2, DHCR7, TRPS1, PTPRN2, TMEM45A, LTF, SORL1, CPS1, PIP, IKBKE, LONP2, PDE8A, SLC20A1, CXCL12, SLC39A8, GOT2, FABP7, BHMT, DKFZP586I1420, EPB41L4B, APMAP, TFPI, SLC39A6, F13A1,
CDH11, SRGN, PCSK1, RRM2, TMEM176B, LXN, DACH1, LGR5, MMP9, GNAS, CPB1, HMGB3, RTN2, ENPEP, ADAT1, GOLGA8H, SH3YL1, OSBPL8, PRR7, BBOX1, MFAP3L, RGS4, YTHDC2, ESR1, MAB21L2,
LYZ, GATA2, IFT74, DUT, ZNF331, KAT6B, PJA2, TFRC, CRISP3, CRABP1, GLYAT, SLC27A2, CEP170, TAGLN, MAN2A1, INSIG1, ARHGDIB, ABCA2, CTNNA2, SMC2, HSD11B1, GRIA2, FCGBP, C1orf174, BUB3,
KHK, RAB21, MS4A1, CLDN8, ZMIZ1, PARM1, RGS5, CLU, ELF5, PBX1, PCLAF, MBL2, PAN2, PKIA, RHOBTB1, CYP2A6, DDX21, GLIPR1, ATP8A1, SLC30A1, MTR, HELLS, TDP1, AKR1B1, TNC,
BLTP2, XPNPEP1, PDK3, SHTN1, PADI2, SDC2, OBSL1, ZBTB20, PTGER4, CCDC92, FOXM1, TYRP1, EPCAM, CD44, KBTBD11, DIO1, IGFBP5, HMGB1, ASMTL, CYP2C8, COMMD8, SACS, SEMA4C, AKR7A3, TMBIM4,
THAP12, ADD3, LANCL1, SERHL2, NES, CGA, PRR16, VDAC1, UBR7, SSX2IP, CYP4A11, KDM5D, PRPS2, KCTD3, JUND, KIF15, SLC22A4, CAPN3, NTRK2, EML4, JADE2, CHI3L1, HHIPL2, SERPINF1, ELOVL6,
PIPOX, HAT1, TNFSF13B, LITAF, SELENBP1, ATP10D, KIF3B, NME5, VCAM1, CNTNAP1, GTPBP8, DCLK1, CHEK2, PAH, PLXNC1, IDI1, CCN3, SRPRA, NOL4, DNASE1L3, AFM, TTC3, PPA2, GAL, LIMCH1,
PLG, TMEM176A, SPRY4, SLC38A4, SIX2, FAM168A, NUCKS1, AMACR, ZFC3H1, NCALD, INPP5A, COL14A1, SETD6, NCAPH, HOXC6, FRYL, NFASC, C7, LRP2, EFCAB11, MOB1A, VPS13C, PARP4, AGRN, CEP83

Decreased expression (249):
CHP1, ABHD4, AKR1C3, RGCC, XIC, MX1, AKR1C2, HSPA1A, LCN2, ISG15, KLK11, AKR1B10, KLK10, CHRDL1, GCNT3, UCHL1, CXCL10, IFI27, MALL, GPX3, SERPINB2, AKR1C1, LCP1, IFI44L, EIF5A,
SIK1, MX2, TUBB2A, ATF3, LGALS3BP, IFI6, TRIM16, TM4SF1, BIK, CASP10, MYOF, RSAD2, LAMP3, SCEL, ALDH3A2, KLF4, ALDH3A1, OAS1, ID1, CCL20, ATF4, HSPB1, BTG1, SLC7A7, CRK,
UBE2L6, BTG2, TRIP6, IFI44, HSPB8, SPON1, PPP1R15A, GBP2, MYH10, CXCL11, SRC, GSTP1, CRYAB, SERPINB1, HERC6, PSMB8, GPX1, TMPRSS2, AEBP1, JUNB, HOXB2, NFKBIE, CAV2, GADD45A, IL1B,
BEX4, IFI35, SORBS1, HSPG2, CD38, PSMB9, ISG20, COA3, IRF1, HMOX1, GOLT1B, IFIT1, GBP1, CHKB, IFRD1, NEU1, CIDEC, CEACAM6, CNN3, NPTX2, ARG2, CRCT1, TSPO, ICAM2, TAP1,
BST2, FAM117A, IFIT3, RIT1, TIPARP, INAVA, AMOTL2, FN1, EMP1, TGM3, TGM1, SNAP25, ELF3, TPD52L1, ALDH1A1, MDK, AOC3, GSN, AKAP12, CXCL3, DEPP1, BTG3, CAV1, TFPI2, WARS1,
PDZK1IP1, ITGA6, TNFSF9, FGG, LMCD1, GABARAPL1, TNFSF10, STAT1, RIPK4, XAF1, ITIH5, NLRP2, USP18, ADIPOQ, TCEAL2, IGF2BP2, RASGRP1, INPP4B, STEAP1, ECM1, FHL2, PMAIP1, RHCG, CD69, CXCL13,
ALOX5, EPS8L1, LEF1, ID4, UPP1, ALDH1A3, RAB11FIP1, RTP4, CSRP2, RALA, DAPK1, ERAP2, TNIP1, CRNN, ETS2, TSPAN8, PRKAR2B, EGR1, GPNMB, H1-0, LGALS13, FXYD3, HDAC9, ADM, VWF,
KANK1, CEBPG, PNOC, HPSE, EIF5, ST6GAL1, GIMAP4, HOXB7, CELF2, COLEC12, B4GALT1, CLTB, CXCL2, TARS1, NRCAM, GSR, MAST4, PRSS23, VPS37B, CRYM, MET, GPC3, POU2AF1, ADIRF, PFKFB3,
ALDH2, HACD1, LPAR6, CXCL9, DUSP1, ZC3H12A, P3H2, TFDP2, F2RL1, CXCL8, LAMA4, STK26, MN1, LYPD1, FOSB, CDKN2C, ZSCAN18, OAS3, NT5E, MAFF, H2BC9, SERPINB9, IFIH1, RHOD, MSMB,
ARHGEF3, IL1RN, CHAC1, NXN, ASNS, TMBIM1, RIGI, STK24, YBX3, NFKBIA, AOC1, PTPN7, MYRF, LAPTM4B, DES, BUD31, POLR2D, SLC3A2, YARS1, GMPR, CDA, CHMP4A, MT1M, WTAP

Link: https://ncbi.nlm.nih.gov/gene/10873
